CPC004 HCC515 6H-amoxapine-10.0
Homo sapiens, Enrichr library LINCS L1000 Chem Pert

Set type: genes differentially expressed after treatment with a drug or compound
Resource: https://clue.io/

Up-regulated or higher (126):
- ABL1 (ABL proto-oncogene 1, non-receptor tyrosine kinase)
- ABR (ABR activator of RhoGEF and GTPase)
- ACBD3 (acyl-CoA binding domain containing 3)
- ADCY2 (adenylate cyclase 2)
- AFF1 (ALF transcription elongation factor 1)
- ALDH9A1 (aldehyde dehydrogenase 9 family member A1)
- ALDOA (aldolase, fructose-bisphosphate A)
- ALMS1 (ALMS1 centrosome and basal body associated protein)
- ALOX5AP (arachidonate 5-lipoxygenase activating protein)
- AOX1 (aldehyde oxidase 1)
- ARHGAP12 (Rho GTPase activating protein 12)
- ATN1 (atrophin 1)
- ATP1B1 (ATPase Na+/K+ transporting subunit beta 1)
- ATP6V0A1 (ATPase H+ transporting V0 subunit a1)
- ATP6V0C (ATPase H+ transporting V0 subunit c)
- ATP6V0E1 (ATPase H+ transporting V0 subunit e1)
- BAG3 (BAG cochaperone 3)
- BEX4 (brain expressed X-linked 4)
- BRD3OS (BRD3 opposite strand)
- BTD (biotinidase)
- BTF3P11 (basic transcription factor 3 pseudogene 11)
- C2orf68 (chromosome 2 open reading frame 68)
- C5 (complement C5)
- CAPRIN1 (cell cycle associated protein 1)
- CASKIN2 (CASK interacting protein 2)
- CBLB (Cbl proto-oncogene B)
- CCKAR (cholecystokinin A receptor)
- CCNC (cyclin C)
- CCND2 (cyclin D2)
- CD44 (CD44 molecule (IN blood group))
- CD80 (CD80 molecule)
- CHAC1 (ChaC glutathione specific gamma-glutamylcyclotransferase 1)
- CILP (cartilage intermediate layer protein)
- CLCNKB (chloride voltage-gated channel Kb)
- CLDN18 (claudin 18)
- CLEC1B (C-type lectin domain family 1 member B)
- COCH (cochlin)
- COX7A2 (cytochrome c oxidase subunit 7A2)
- COX7B (cytochrome c oxidase subunit 7B)
- CRYGB (crystallin gamma B)
- CRYGC (crystallin gamma C)
- CXCR5 (C-X-C motif chemokine receptor 5)
- CYP1A2 (cytochrome P450 family 1 subfamily A member 2)
- CYP2E1 (cytochrome P450 family 2 subfamily E member 1)
- CYP4A11 (cytochrome P450 family 4 subfamily A member 11)
- DICER1 (dicer 1, ribonuclease III)
- DKFZP434A062 (uncharacterized LOC26102)
- ELOVL6 (ELOVL fatty acid elongase 6)
- EYA2 (EYA transcriptional coactivator and phosphatase 2)
- FGFR4 (fibroblast growth factor receptor 4)
- GJB5 (gap junction protein beta 5)
- GNL3L (G protein nucleolar 3 like)
- HBS1L (HBS1 like translational GTPase)
- HDC (histidine decarboxylase)
- HEMK1 (HemK methyltransferase 1, mitochondrial release factors N(5)-glutamine)
- HSPH1 (heat shock protein family H (Hsp110) member 1)
- HUNK (hormonally up-regulated Neu-associated kinase)
- HUS1 (HUS1 checkpoint clamp component)
- IDH3A (isocitrate dehydrogenase (NAD(+)) 3 catalytic subunit alpha)
- IFT122 (intraflagellar transport 122)
- IGHM (immunoglobulin heavy constant mu)
- IL12A (interleukin 12A)
- IMPDH1 (inosine monophosphate dehydrogenase 1)
- INO80B (INO80 complex subunit B)
- INTS9 (integrator complex subunit 9)
- IPPK (inositol-pentakisphosphate 2-kinase)
- ITCH (itchy E3 ubiquitin protein ligase)
- ITGA2 (integrin subunit alpha 2)
- ITGA4 (integrin subunit alpha 4)
- ITGA8 (integrin subunit alpha 8)
- JMJD7 (jumonji domain containing 7)
- KCTD13 (potassium channel tetramerization domain containing 13)
- KERA (keratocan)
- KIF18B (kinesin family member 18B)
- KLHL26 (kelch like family member 26)
- KLHL9 (kelch like family member 9)
- LHCGR (luteinizing hormone/choriogonadotropin receptor)
- LIMCH1 (LIM and calponin homology domains 1)
- MAB21L1 (mab-21 like 1)
- MARS1 (methionyl-tRNA synthetase 1)
- MCTP1 (multiple C2 and transmembrane domain containing 1)
- MELK (maternal embryonic leucine zipper kinase)
- MPP3 (MAGUK p55 scaffold protein 3)
- MTCL2 (microtubule crosslinking factor 2)
- MYCBP2 (MYC binding protein 2)
- MYO10 (myosin X)
- MYO1F (myosin IF)
- NALF2 (NALCN channel auxiliary factor 2)
- NCR1 (natural cytotoxicity triggering receptor 1)
- NOTCH1 (notch receptor 1)
- NPAS1 (neuronal PAS domain protein 1)
- NPAS2 (neuronal PAS domain protein 2)
- NPEPL1 (aminopeptidase like 1)
- NQO2 (N-ribosyldihydronicotinamide:quinone dehydrogenase 2)
- OGT (O-linked N-acetylglucosamine (GlcNAc) transferase)
- OSBPL7 (oxysterol binding protein like 7)
- P2RY14 (purinergic receptor P2Y14)
- P2RY2 (purinergic receptor P2Y2)
- PCNA (proliferating cell nuclear antigen)
- PGAM1 (phosphoglycerate mutase 1)
- PITX3 (paired like homeodomain 3)
- PLA2G2E (phospholipase A2 group IIE)
- POLR2I (RNA polymerase II subunit I)
- PRNP (prion protein (Kanno blood group))
- PRRC2A (proline rich coiled-coil 2A)
- PSG3 (pregnancy specific beta-1-glycoprotein 3)
- PTPRC (protein tyrosine phosphatase receptor type C)
- RBCK1 (RANBP2-type and C3HC4-type zinc finger containing 1)
- REEP4 (receptor accessory protein 4)
- RFC5 (replication factor C subunit 5)
- RPA1 (replication protein A1)
- RPS6KB1 (ribosomal protein S6 kinase B1)
- RREB1 (ras responsive element binding protein 1)
- SYTL2 (synaptotagmin like 2)
- TAF4 (TATA-box binding protein associated factor 4)
- TAF6 (TATA-box binding protein associated factor 6)
- TAFAZZIN (tafazzin, phospholipid-lysophospholipid transacylase)
- TAX1BP1 (Tax1 binding protein 1)
- TBC1D1 (TBC1 domain family member 1)
- TEAD3 (TEA domain transcription factor 3)
- TFCP2 (transcription factor CP2)
- WASHC3 (WASH complex subunit 3)
- ZNF335 (zinc finger protein 335)
- ZWILCH (zwilch kinetochore protein)
- ZWINT (ZW10 interacting kinetochore protein)
- ZXDB (zinc finger X-linked duplicated B)

Down-regulated or lower (43):
FKBP4, DBH, ARHGAP25, BLNK, HCN2, CENPM, NCK2, ASH1L, ITFG1, ATF7IP, ATP2B1, C2, PHKB, DPY19L2P2, CIB2, MPC1, ARHGAP15, IFT81, ELOVL6, APOC4, NFX1, NOP14-AS1, BRAP, CREBZF, SH3BP5,
DOCK5, CACNB1, BRCA2, GPAA1, ACSBG1, ASGR2, HESX1, AURKA, OR2W1, CTBS, CLDN7, BAIAP2, HADHB, BLOC1S1, OXA1L, H1-1, ALDH3B1, HAT1
